Organism: Homo sapiens
Source: CM4AI KOLF21J CRISPRi Gene Perturbation Atlas, Harmonizome

Up-regulated genes (241):
ABCC9, ABI1, ACKR2, ACTL6B, ADRB3, AGAP2, AKR1C3, AMER2, ANK2, APOL6, AQP1, ARHGEF3, ARL14EPL, ARPIN, ARPP21, ASB4, ATP2C1, BATF, BHLHA9, BTN3A2, C11orf42, C1GALT1, C1orf105, C1QL2, C9orf153,
C9orf57, CALM2, CAMK2A, CARD6, CBX8, CCDC126, CCDC32, CCDC42, CCL27, CD177, CD3D, CETP, CFAP97D2, CFB, CHST5, CIMIP2C, CLCNKB, CLDN16, CLDN24, CLEC18A, CLEC20A, CMPK2, CPA5, CPED1, CPLANE1,
CPT1C, CSDC2, CSTF2, CXCL2, CYP2C18, CYP4A22, DCAF12L2, DCUN1D1, DGKI, DLL4, DSG3, EDA2R, EIF5A2, ELF5, ENDOU, EXOC7, F9, FAM167A, FAM216B, FAM246C, FARP1, FBXO21, FCMR, FHIP2A, FMR1,
GABRA6, GABRB2, GAS2L2, GDF7, GDNF, GFI1, GHRH, GIT2, GJA9, GP1BB, GPR12, GPR151, GPR20, HCN4, HELB, HK3, HMGB4, HOPX, HTR5A, ICAM4, IFT46, IGFL2, IL17D, IL40, INPP5J,
ITIH3, JAK1, KCNJ1, KCNU1, KIF2C, KLHL1, KLK12, KY, LAIR2, LAMP5, LGALS14, LHCGR, LOC107986837, LPCAT1, LRATD1, LRIG3, LRRC25, LRRC74B, LY9, MAP3K19, MGP, MIDN, MIS12, MMP3, MRLN,
MRPS33, MS4A5, MST1, MUC22, MXD1, NAA10, NAPG, NAPSA, NAT16, NDNF, NEU4, NID1, NMNAT3, NMUR1, NOCT, NPAS4, NPIPA7, NPPC, NR1H4, NXPH4, OR10A3, OR1C1, OR1R1, OR2A5, OR2B6,
OR3A1, OR52A5, PAX6, PCBD2, PCDHB4, PCDHB8, PDZRN4, PEA15, PEX5L, PGC, PHF2, PHF24, PIGC, PLEKHG7, POLH, PPP2R3A, PRICKLE4, PRRX1, PRSS36, RACGAP1, RBM11, RFX6, RGS8, RNF208, RPS7,
S100Z, SCGB1A1, SCGN, SHTN1, SLC36A2, SLC39A5, SLC5A7, SLC6A1, SLC6A2, SLCO1B3, SMIM22, SMPD1, SMPX, SNTN, SPANXN3, SPATA31G1, SPDYC, SPINT3, SPOP, SST, STOML3, TAF7L, TAF9B, TAS2R1, TBX20,
TCERG1L, TEKT1, TENM4, TEX12, TEX13C, TEX36, TF, TMCO2, TMEM235, TMEM44, TMEM52B, TNFRSF4, TNFSF15, TNRC6C, TREM1, TRHR, TRIP4, TRPC7, TSGA13, TTC9B, TTC9C, TUBB6, TUBB8, TWNK, UCHL3,
UEVLD, UMAD1, VCX2, VSX2, VTCN1, WDR48, WFDC8, ZC2HC1B, ZC3H15, ZCCHC18, ZFP36L1, ZNF341, ZNF385B, ZNF420, ZNF529, ZNF804A

Silenced gene: ZNF605
